Gene set: BRD-A25736793_everolimus_HA1E_24_h_1.11_um
Species: Homo sapiens
Database: Harmonizome dataset LINCS L1000 CMAP Signatures of Differentially Expressed Genes for Small Molecules
Set type: small molecule perturbation
Association: gene-small molecule associations by differential expression of gene following small molecule perturbation
Measurement: gene expression by L1000 assay

Increased expression (40):
- RTN2 (reticulon 2)
- ZBTB18 (zinc finger and BTB domain containing 18)
- SLC27A2 (solute carrier family 27 member 2)
- SERPINA3 (serpin family A member 3)
- SFRP1 (secreted frizzled related protein 1)
- AKT3 (AKT serine/threonine kinase 3)
- TRDV3 (T cell receptor delta variable 3)
- MYC (MYC proto-oncogene, bHLH transcription factor)
- CPS1 (carbamoyl-phosphate synthase 1)
- DSP (desmoplakin)
- TRD (T cell receptor delta locus)
- EGR1 (early growth response 1)
- 1060P11.3
- FST (follistatin)
- ID4 (inhibitor of DNA binding 4)
- INHBA (inhibin subunit beta A)
- ALDH1A3 (aldehyde dehydrogenase 1 family member A3)
- STOM (stomatin)
- PAN2 (poly(A) specific ribonuclease subunit PAN2)
- CCNG2 (cyclin G2)
- EDN3 (endothelin 3)
- SLK (STE20 like kinase)
- ALDOB (aldolase, fructose-bisphosphate B)
- KRT6B (keratin 6B)
- ID3 (inhibitor of DNA binding 3)
- KRT7 (keratin 7)
- MTA1 (metastasis associated 1)
- AZGP1 (alpha-2-glycoprotein 1, zinc-binding)
- KCNN4 (potassium calcium-activated channel subfamily N member 4)
- DKK1 (dickkopf Wnt signaling pathway inhibitor 1)
- TPM2 (tropomyosin 2)
- PEG10 (paternally expressed 10)
- SHC1 (SHC adaptor protein 1)
- GAS1 (growth arrest specific 1)
- RAB31 (RAB31, member RAS oncogene family)
- CYTL1 (cytokine like 1)
- CDKN1A (cyclin dependent kinase inhibitor 1A)
- FLRT2 (fibronectin leucine rich transmembrane protein 2)
- TM4SF1 (transmembrane 4 L six family member 1)
- GNA11 (G protein subunit alpha 11)

Decreased expression (56):
ADI1, ALDOC, ASNS, BNIP3, CA9, CMAHP, COXFA4L2, DDIT4, EGLN3, EIF5, ENO1, EPHA3, ESR1, FAM162A, FBP1, FGFR2, FRZB, GARS1, GBP1, GLDC, H2BC4, HILPDA, HK2, HMOX1, ITGAE,
JCHAIN, JMJD6, LEFTY1, LTA4H, MFAP5, MPZL2, PAX8, PCOLCE2, PGM1, PHGDH, PLBD1, PNP, PRKCH, PRPF4, PSAT1, PTGDS, RGCC, RPL39L, SEMA3C, SLC25A46, SLC2A1, SLC39A8, SLC7A5, SPAG4, SPON2,
STK17B, STS, SUB1, TFRC, WFDC2, ZW10
